# CPC004 HCC515 24H-prednisolone-10.0

Organism: Homo sapiens
Source: Enrichr library LINCS L1000 Chem Pert
Set type: genes differentially expressed after treatment with a drug or compound
Resource: https://clue.io/

Up-regulated or higher (173):
ABHD6, ACAA2, ACVR1B, ADAP1, ADCY9, ADRA1A, ADRA2A, ADRA2B, AGO2, ALMS1, ALOX5AP, AMACR, AOX1, AP2S1, APEH, APMAP, APOBEC3A, APOBEC3B, APOOL, ARFIP1, ASPN, ATOSB, BAG3, BIRC5, BTBD2,
BTF3P11, BUB1, C1QA, C1QB, C2CD5, CCDC30, CCKBR, CCND2, CD163, CD80, CDC14B, CEP290, CLCNKB, CLSTN3, CPSF4, CSF2RA, CXCR5, CYP1A2, CYTH1, DBP, DNAJA2, DPF2, EHD2, EI24, ENPP1,
EPS8, EPS8L1, ERG, ESR1, ETF1, FAM234B, FBLN2, FRMPD1, GAR1, GCLC, GGCX, GLRX3, GMFB, GNAI3, GNB1L, GNL3L, GNRHR, GOSR1, HLA-DRA, HNRNPD, HNRNPH2, HTR5A, IFNA2, IKZF1, IL16,
INF2, ING1, INO80B, INTS9, ITGA7, ITGA8, ITGB3, ITPKC, ITSN1, KCNJ5, KCNK7, KRT84, LAP3, LEPR, LGALS8, LIMCH1, LOC100499177, LONP2, LOXL2, LSM14A, LTBR, MAN2B1, MAPK1IP1L, MARS1, MOG,
MSX1, MTMR1, MYCBP2, NCR1, NFYA, NPBWR2, NPEPL1, NPRL3, NPTN, NQO2, NR0B1, NR0B2, NR2F6, NRXN2, NSDHL, ORC1, OSBPL7, P2RY13, PAGR1, PCBD1, PGAM1, PKLR, PMP22, PMPCA, PNLIPRP2,
PNP, PPP1R14B, PPP2R5D, PRKX, PRNP, PRPF18, PRY, PSMF1, PSORS1C2, PTMA, RARB, RB1, RBPMS, REEP4, RPA1, RREB1, SCYL3, SERPINB13, SGF29, SHTN1, SOS2, SPATA6, ST3GAL6, STUM, SYNRG,
SYT11, TBC1D1, TCTN1, TGFBR2, TIMM44, TJAP1, TM4SF1, TMEM132A, TMEM161A, TMEM230, TNFAIP8, TNFRSF9, TRIM13, TXNRD1, UBAP2L, VHL, WASHC3, WIPF2, WNT7A, WSB1, WSB2, YME1L1, YWHAE

Down-regulated or lower (105):
ACSBG1, ACSF2, ACSL5, ACYP2, ADAMTS7, ADCY2, ADK, AGPAT4, AKR1C1, AKT3, ALPK3, ALX3, AP1M2, API5, ARL2BP, ART3, ASAP3, ATP2C1, ATP6V1D, ATXN2L, BABAM2, BCAT1, BHLHE40, BNC2, C3,
CACYBP, CALR, CALU, CARMIL1, CASP10, CCHCR1, CD36, CD86, CDC34, CHN2, CHRNA4, CIAO1, CIB2, CLEC11A, CLN8, CMAS, COL10A1, COL8A1, CPNE6, CRB1, CREB1, CSNK2A1, CSPG4, CYTL1, DAXX,
DDX27, DEPDC5, DHRS2, DKK3, DNAAF2, DPT, DPYD, DSCR4, DTX2, EGFR, EPB41L1, ESRP2, ETS2, EVX1, F11R, GAPDH, GAS2, GPATCH8, GPRASP3, H2AC11, HCN2, HFE, HHEX, HS3ST1, KNOP1,
LYRM1, MELK, NOSIP, NR1H2, NR3C1, NTRK2, PARP2, PIGB, PPP1R17, PSMC6, PTGS1, PUF60, PVRIG, PXN, RFC2, RFNG, RITA1, RPN1, SH3BP5, SLC37A4, SMC1A, SNHG20, SOX4, SZRD1, TCERG1,
TFAP2A, USP19, XBP1, ZNF821, ZNF862
